# IRAK2 knockdown 96h PC3

Organism: Homo sapiens
Source: Enrichr library L1000 Kinase and GPCR Perturbations
Set type: genes differentially expressed after knockdown, knockout, mutation or overexpression of the named gene
Resource: https://clue.io/

Up-regulated or higher (300):
CSF2RB, C5, ENPP4, ABCC5, RASAL1, SPATA1, KCNV1, LINC01587, TPM1, PCK2, PNRC1, HBP1, CASP10, HPS1, PDYN, TTLL5, KCNA1, APOBEC1, TNFSF12, CAMTA2, SEC14L5, PPEF2, H1-5, ATG5, RPL35A,
CLDN16, ZNF355P, AHDC1, CDH7, IL18RAP, NR1H4, VEZT, RPL18, MAGEB3, JAK3, BAG6, MCF2L2, HCN4, IGHM, FLT4, H2BC14, KSR1, KIAA0408, RPL13, TAF1C, BRINP1, CYRIB, ZNF160, IL7, CUL7,
ZNF768, RAB6B, SPP1, PTPN21, TAOK1, PCDHGA8, CDK3, ATXN7, GRN, PRSS8, ILF3, SIAH1, CDK5RAP3, LOC284244, NDRG1, CACNG2, SCN11A, NT5C, GRIK5, SCAMP5, PTMS, SULT1A2, CBLB, CITED2, KIF26B,
RCN3, SQSTM1, CSNK1E, SIGLEC7, GNAZ, RFX3, LOC100131532, CDC34, MMRN2, SNX13, LOC399491, PREPL, IGKV1D-8, CEND1, RALYL, FUT9, PDCD1, ABCD1, PSAT1, FCGR2C, ZNF446, THPO, LOC100272216, RFXANK, LINC00597,
DAPP1, GATA1, NEUROG3, KLHDC3, PLK2, RFX1, DDR1-DT, ANTXR1, HTRA2, DLC1, PITX3, MYH8, EPHA7, KIAA0319, AGER, MMADHC, MAGOH, GP6, CXCL6, MVP, SRD5A3, TEDAR, CCNG2, MGRN1, FRMPD4,
RANBP3, GPR173, USP27X, IDUA, MAPK14, FBXW10B, TUBGCP2, FXR1, SGSM3, ARSF, S100A1, GDF11, S100A5, KIF3B, ATP1B3, LRTM1, TXK, XDH, CASP5, LOC100131825, CD36, PPBPP2, SPRED2, PLA2G1B, RUNX1T1,
DYRK3, RGS1, CLTB, SCN7A, VCPIP1, HYOU1, STAM, EIF3E, CHD4, ITIH5, AOC4P, ALOXE3, OSBPL10, RRN3, ADCYAP1, RPL7, SIX2, MINK1, PDCD6, ZNF12, HOXD9, C22orf31, USP53, TAX1BP1, TMEM53,
CDR1, KIR2DS4, ACTA1, KCNA6, CYCS, NR3C2, GALR2, RUNDC3A, ACTL8, ZNF529, FGFR2, LOC92249, IL17A, MARCHF5, FBXO46, PCGF1, MST1, PAX7, TEAD3, INSR, FARP2, ATP11A, RIOK3, SPACA1, MAGEL2,
ZFAND3, TSC1, GRM5, NALF2, F2, ZXDC, RAP1GAP, INF2, C8orf44, CEACAM3, ECHDC2, LOC100130741, MYH14, NPC1L1, AGAP2, CARS1, DNAJC6, SFRP5, HBQ1, IL12B, HSPA2, MED16, ADAMTSL2, ZNF335, SERPINF1,
ELOA2, STAG3L1, DAPK1, PRKAA1, N4BP2L2-IT2, MTSS1, SLC49A3, NCAPH2, LOC647070, MAFK, CC2D1A, KDM6B, BRME1, MBTD1, TARS1, TRIM15, GP9, REPS1, CNGA1, MAP1A, PPY, GYPA, CNPY3, CA3, RABGGTB,
GATA2, TFCP2, DDIT4, SACK1E, SAFB2, ZFTRAF1, TUT1, NF1, ADCY9, ALDOB, SLC25A16, NRBP1, PIM2, REN, INTS8, BRD1, CLEC7A, ARHGAP6, LOC100505960, BTN2A2, RSL24D1, ZER1, OR1E1, RARB, CASP2,
SYTL2, UNC5B, MAML3, P2RX6, IL3, RPS16, ZNF780B, IST1, SERINC3, DLX2, RAB17, DSTN, PHF20L1, FEZF2, COX5A, NFATC4, NDUFS4, HAUS2, EML3, SEMA4A, CCDC40, AMELX, RIPPLY3, PDX1, IL25

Down-regulated or lower (300):
RPL39 IFT22 SHOX2 INO80D SLC6A2 CRYGC BRD7P3 TSPAN32 ZFY DLGAP2 RALB RRH UBR7 CDKAL1 AVL9 CPSF6 DEPDC5 OR6A2 DBF4 SPOUT1 ATG10 GABRA6 ASMT TOP3A AKAP6
SHOX WASHC5 ITGA2 ARHGAP24 AMELY TMEM80 CREB1 CHRNE KIF15 EMSY ANGPTL3 EDAR GNPDA1 TEDC2 AP1AR GATA4 SETD3 PICALM NOP56 TAPBPL MNAT1 BORA CSK UBE2I ZNF639
ACP2 CCDC86 OR7C1 NUP85 NEUROG1 GJA8 GARRE1 TUBA8 PPFIA1 CTNND2 TCP10L LEF1 CPAP MKRN3 CEP192 TAF2 TTTY15 EEF1E1 UBA2 FZR1 LOC100506469 CYLC1 PCBD1 CSTF1 FANCG
RPL9 EIF1AY OR2W1 TSN TYRP1 FGA LINC01558 UBA3 KIF20B CAMK4 TBC1D13 EXOG PIMREG OR10C1 PHAF1 PATZ1 RFC2 CCDC70 MRPL40 MYBL2 GPATCH2 MCM6 LOC730227 ATP8A2 MPL
CYP2B6 SEMA4D SAMSN1 SNRPA1 MLL4 MSH3 FTSJ3 CMC4 NXT1 REPIN1 CDC25A ERC2-IT1 MYO3A CDK20 CEP112 KIF23 CDK12 COMT ASPM CDC42EP4 NR2C1 CDK1 WRAP53 GUSB RTF2
GDAP2 DHX15 KIF2C RBM26 CDCA3 MYO19 BAIAP2L2 ZW10 FCHO1 CYP2A7P1 ZNF629 SPINT3 SLC16A10 RPP14 OPRM1 SRD5A2 DMD SLC13A2 TNK1 PKM MGAT4C MCM2 NKAPD1 MCM10 BRCA1
ZIM2 MTNR1B SDHB CD58 SH3TC2 TRAIP DEFB126 EXOSC2 BMP8A RTCB CCDC33 PPP2R5A RASA3 HMGB1 SERINC5 SGCB TIMM17A KCNAB3 PAPOLG EXOSC9 GRIN2B DIS3 ZBED5 MIEF1 SKIC8
MTNR1A HIRIP3 CBY1 DENND4B CCIN EPB41L4A ZNF16 ETNK2 MCM9 PCBP1 NT5M RHEB RNF31 OSBPL11 PEBP1 POU3F2 CYP2R1 LARP7 GPC5 CENPM LUZP4 MAPKAPK5 LIG1 TEX13B PDS5B
CHEK2 DHODH MAK16 AGO2 SLC22A4 SLC38A12 OAZ3 PTPN9 CREBZF RPS15 COLEC10 SLC18A3 FKTN IGHV5-78 BICD1 RPL13A TAS2R4 SRSF10 NSMCE4A GPR75 BAP1 SPTLC2 UCP3 HSF2BP LHX5
DNAJC22 OTUD7B NSD3 TRAC PHLPP2 URB2 LOC100130331 KRTAP2-4 NRF1 YIPF5 C2CD2L CER1 TRPM3 ERAP1 SYNGR3 SH3BP2 SH3YL1 MAN1A2 TAS2R7 DIAPH1 OR52A1 RAD54B CSTF2T SF3A1 WDR62
SRRT SURF2 SIRPB1 GRK6 HOXC5 CDKN3 PRKACG CTRL TEX30 TRPV1 ERCC8 RIOX1 TMEM97 STMN2 SFSWAP GINS3 MAGEA11 THEM6 TIA1 SRSF9 TIAM1 SLC29A1 KIF18A RPL39L PLA1A
UPF2 CHEK1 MRPS2 IVD RPP38 TRIM14 B3GAT1 S1PR2 SOCS2 RAD51 NUDT7 TMEM168 CHD1L SLC4A8 CLN3 MS4A5 PKMYT1 SPTAN1 PSMD10 SLC43A3 BIRC5 JPT2 SYCP2 TUBGCP5 SRSF3
